Set: CPC006 HA1E 24H-phorbol-12-myristate-13-acetate (pma)-10.0
Species: Homo sapiens
Database: Enrichr library LINCS L1000 Chem Pert
Set type: genes differentially expressed after treatment with a drug or compound
Resource: https://clue.io/

Up-regulated or higher (65):
ATF1, ARIH1, NR0B1, GALNT3, EHD1, RPS6KB1, ZNF816, CA4, C11orf58, DPT, TAF1A, GNAT1, PRPF18, ATF5, CLN8, CD28, RBM12B, NR0B2, ACOX1, BCKDK, CDH3, APOE, ACTL7A, DNASE1L2, HNRNPH3,
ARHGAP22, TMEM50A, AUP1, ALDH1L1, AVIL, ATXN2L, NOTCH1, CHRDL1, KCND3, AKR1C3, ZNF814, MTCL1, ARSD, CNMD, GGA2, FGFR3, HDAC6, AKR1A1, DSG2, BICD2, ALG12, FGFR2, DYRK2, AAGAB, GET1,
BCL10, CAD, PGAM1, CACYBP, PIK3R4, RAD50, CDK13, ANK2, CCDC15, DLEC1, AGO2, FKBP1A, LINC01565, CCND1, NAXD

Down-regulated or lower (36):
- ADA (adenosine deaminase)
- ADAM18 (ADAM metallopeptidase domain 18)
- ADGRL4 (adhesion G protein-coupled receptor L4)
- AGXT (alanine--glyoxylate aminotransferase)
- AKT1 (AKT serine/threonine kinase 1)
- ANKRA2 (ankyrin repeat family A member 2)
- AP3D1 (adaptor related protein complex 3 subunit delta 1)
- ASIC2 (acid sensing ion channel subunit 2)
- B9D2 (B9 domain containing 2)
- C2CD2 (C2 calcium dependent domain containing 2)
- CCDC59 (coiled-coil domain containing 59)
- CCDC92 (coiled-coil domain containing 92)
- CCNC (cyclin C)
- CDKN2D (cyclin dependent kinase inhibitor 2D)
- COCH (cochlin)
- COPZ2 (coat protein complex I subunit zeta 2)
- CTDP1 (CTD phosphatase 1)
- CTDSP1 (CTD small phosphatase 1)
- CUL5 (cullin 5)
- CXCR3 (C-X-C motif chemokine receptor 3)
- CXXC1 (CXXC finger protein 1)
- FAM20B (FAM20B glycosaminoglycan xylosylkinase)
- FASTKD1 (FASTK mitochondrial RNA regulator 1)
- GM2A (ganglioside GM2 activator)
- GREM2 (gremlin 2, DAN family BMP antagonist)
- GRM1 (glutamate metabotropic receptor 1)
- MNAT1 (MNAT1 component of CDK activating kinase)
- NCK2 (NCK adaptor protein 2)
- NET1 (neuroepithelial cell transforming 1)
- NUP133 (nucleoporin 133)
- PLEKHJ1 (pleckstrin homology domain containing J1)
- POP4 (POP4 ribonuclease P/MRP subunit)
- PRCP (prolylcarboxypeptidase)
- PUF60 (poly(U) binding splicing factor 60)
- ST3GAL5 (ST3 beta-galactoside alpha-2,3-sialyltransferase 5)
- TSKU (tsukushi, small leucine rich proteoglycan)
